Set: LJP005 HEPG2 24H-tozasertib-10
Species: Homo sapiens
Database: Enrichr library LINCS L1000 Chem Pert
Set type: genes differentially expressed after treatment with a drug or compound
Resource: https://clue.io/

Up-regulated or higher (45):
TF, MFAP2, RABGAP1L, HMGCS1, CD46, KIAA0753, OXTR, COCH, SLC7A11, GAB2, KRT14, NRIP1, SH3TC1, C1orf115, TWF2, EMX2, ATP2B4, PNMA2, SCD, ADAM10, GBP2, MYRF, NYNRIN, HSPA2, CAMK2N1,
PTN, SPP1, PRAME, GPNMB, KRT17, ALCAM, HMGCS2, WIF1, IFI27, ZMAT3, LAPTM5, GDPD5, MTSS1, FGFR1, HSPA1A, FOXN3, SLC39A8, ERBB3, CCNG2, KLHL24

Down-regulated or lower (44):
- TPSAB1 (tryptase alpha/beta 1)
- PFN2 (profilin 2)
- LUM (lumican)
- AKR7A2 (aldo-keto reductase family 7 member A2)
- NUP85 (nucleoporin 85)
- CDC42 (cell division cycle 42)
- MYBL1 (MYB proto-oncogene like 1)
- JPT1 (Jupiter microtubule associated homolog 1)
- PLA2G2A (phospholipase A2 group IIA)
- DNM1L (dynamin 1L)
- RPA3 (replication protein A3)
- DYNLT1 (dynein light chain Tctex-type 1)
- PHLDA1 (pleckstrin homology like domain family A member 1)
- F3 (coagulation factor III, tissue factor)
- RHOBTB3 (Rho related BTB domain containing 3)
- NPY1R (neuropeptide Y receptor Y1)
- RRM2 (ribonucleotide reductase regulatory subunit M2)
- AK1 (adenylate kinase 1)
- MRPS7 (mitochondrial ribosomal protein S7)
- ZWINT (ZW10 interacting kinetochore protein)
- COL3A1 (collagen type III alpha 1 chain)
- PLN (phospholamban)
- MYCBP (MYC binding protein)
- SLC6A14 (solute carrier family 6 member 14)
- HAT1 (histone acetyltransferase 1)
- GREM1 (gremlin 1, DAN family BMP antagonist)
- PHLDA2 (pleckstrin homology like domain family A member 2)
- ASPN (asporin)
- HOPX (HOP homeobox)
- NR2F2 (nuclear receptor subfamily 2 group F member 2)
- IGL (immunoglobulin lambda locus)
- STUB1 (STIP1 homology and U-box containing protein 1)
- SPINK2 (serine peptidase inhibitor Kazal type 2)
- TRAPPC4 (trafficking protein particle complex subunit 4)
- EREG (epiregulin)
- CCND2 (cyclin D2)
- FEN1 (flap structure-specific endonuclease 1)
- SERPINE1 (serpin family E member 1)
- CPA3 (carboxypeptidase A3)
- IFT25 (intraflagellar transport 25)
- MGP (matrix Gla protein)
- RAD23B (RAD23 nucleotide excision repair protein B)
- EFEMP1 (EGF-like fibulin extracellular matrix protein 1)
- SLC37A4 (solute carrier family 37 member 4)
